Organism: Homo sapiens
Source: Harmonizome dataset Carcinogenome Chemical Perturbation Carcinogenicity Signatures
Set type: small molecule perturbation
Association: gene-small molecule perturbation associations by differential expression of gene following small molecule perturbation
Measurement: gene expression by L1000 assay

Increased expression (18):
MAP7, STK10, NOTCH1, STIMATE, NOSIP, ABHD6, GATA3, TIAM1, PPARG, DFFA, BPHL, PRR15L, LOC122526780, RNPS1, LRP10, GPATCH8, ZNF589, NKX2-2

Decreased expression (19):
IARS2, MRPS2, ITFG1, CNDP2, ST6GALNAC2, THAP11, FGFR4, PKIG, NRIP1, FIS1, GNAS, NGRN, SNCA, EIF5, CAB39, CTNNAL1, ALDH7A1, CCP110, ALDH1A1

Gene list: CRCGN014_HEPG2_24H:N05
chloroform 39.8 um perturbation at 24 h in HEPG2 (Carcinogenome)
